# felodipine-3295

Organism: Homo sapiens
Source: Harmonizome dataset CMAP Signatures of Differentially Expressed Genes for Small Molecules
Set type: small molecule perturbation
Association: gene-small molecule associations by differential expression of gene following small molecule perturbation
Measurement: gene expression by microarray

Increased expression (99):
- ATF3 (activating transcription factor 3)
- BCL6 (BCL6 transcription repressor)
- BHLHE40 (basic helix-loop-helix family member e40)
- BIRC3 (baculoviral IAP repeat containing 3)
- BTG2 (BTG anti-proliferation factor 2)
- C11orf16 (chromosome 11 open reading frame 16)
- CA5B (carbonic anhydrase 5B)
- CCL5 (C-C motif chemokine ligand 5)
- CD83 (CD83 molecule)
- CDK19 (cyclin dependent kinase 19)
- CGA (glycoprotein hormones, alpha polypeptide)
- CHAC1 (ChaC glutathione specific gamma-glutamylcyclotransferase 1)
- CXCL8 (C-X-C motif chemokine ligand 8)
- CYLD (CYLD lysine 63 deubiquitinase)
- DDIT3 (DNA damage inducible transcript 3)
- DDIT4 (DNA damage inducible transcript 4)
- DDX60 (DExD/H-box helicase 60)
- DLX2 (distal-less homeobox 2)
- DNAJB9 (DnaJ heat shock protein family (Hsp40) member B9)
- DNASE1 (deoxyribonuclease 1)
- DSC2 (desmocollin 2)
- DUSP1 (dual specificity phosphatase 1)
- DUSP10 (dual specificity phosphatase 10)
- DUSP4 (dual specificity phosphatase 4)
- EFNA1 (ephrin A1)
- EGR1 (early growth response 1)
- EGR2 (early growth response 2)
- EGR4 (early growth response 4)
- FBXW4P1 (F-box and WD repeat domain containing 4 pseudogene 1)
- FOS (Fos proto-oncogene, AP-1 transcription factor subunit)
- FOSL2 (FOS like 2, AP-1 transcription factor subunit)
- GADD45A (growth arrest and DNA damage inducible alpha)
- GEM (GTP binding protein overexpressed in skeletal muscle)
- GRB7 (growth factor receptor bound protein 7)
- H1-3 (H1.3 linker histone, cluster member)
- H1-4 (H1.4 linker histone, cluster member)
- H2AC8 (H2A clustered histone 8)
- H2BC11 (H2B clustered histone 11)
- H2BC15 (H2B clustered histone 15)
- H2BC17 (H2B clustered histone 17)
- H3C2 (H3 clustered histone 2)
- HBEGF (heparin binding EGF like growth factor)
- HERPUD1 (homocysteine inducible ER protein with ubiquitin like domain 1)
- HFE (homeostatic iron regulator)
- HMOX1 (heme oxygenase 1)
- HROB (homologous recombination factor with OB-fold)
- ICAM1 (intercellular adhesion molecule 1)
- ICOSLG (inducible T cell costimulator ligand)
- IER2 (immediate early response 2)
- IFIT1 (interferon induced protein with tetratricopeptide repeats 1)
- INHBE (inhibin subunit beta E)
- IRF1 (interferon regulatory factor 1)
- IRS2 (insulin receptor substrate 2)
- JUN (Jun proto-oncogene, AP-1 transcription factor subunit)
- JUNB (JunB proto-oncogene, AP-1 transcription factor subunit)
- KDM5A (lysine demethylase 5A)
- KLF10 (KLF transcription factor 10)
- KLF2 (KLF transcription factor 2)
- KLF6 (KLF transcription factor 6)
- LIF (LIF interleukin 6 family cytokine)
- MAFF (MAF bZIP transcription factor F)
- MAP2K5 (mitogen-activated protein kinase kinase 5)
- MTSS2 (MTSS I-BAR domain containing 2)
- NCKIPSD (NCK interacting protein with SH3 domain)
- NFKBIA (NFKB inhibitor alpha)
- NR4A1 (nuclear receptor subfamily 4 group A member 1)
- NR4A2 (nuclear receptor subfamily 4 group A member 2)
- NR4A3 (nuclear receptor subfamily 4 group A member 3)
- OASL (2'-5'-oligoadenylate synthetase like)
- PHLDA1 (pleckstrin homology like domain family A member 1)
- PIK3IP1 (phosphoinositide-3-kinase interacting protein 1)
- PLAU (plasminogen activator, urokinase)
- PLCB1 (phospholipase C beta 1)
- PMAIP1 (phorbol-12-myristate-13-acetate-induced protein 1)
- PNRC1 (proline rich nuclear receptor coactivator 1)
- PPP1R15A (protein phosphatase 1 regulatory subunit 15A)
- PPP3R1 (protein phosphatase 3 regulatory subunit B, alpha)
- RAPGEF5 (Rap guanine nucleotide exchange factor 5)
- RCAN1 (regulator of calcineurin 1)
- RELB (RELB proto-oncogene, NF-kB subunit)
- RND1 (Rho family GTPase 1)
- RYR1 (ryanodine receptor 1)
- SCN10A (sodium voltage-gated channel alpha subunit 10)
- SEC14L5 (SEC14 like lipid binding 5)
- SLC7A11 (solute carrier family 7 member 11)
- SOX9 (SRY-box transcription factor 9)
- SPRY4 (sprouty RTK signaling antagonist 4)
- SQSTM1 (sequestosome 1)
- SRCAP (Snf2 related CREBBP activator protein)
- STK24 (serine/threonine kinase 24)
- TLR2 (toll like receptor 2)
- TMPRSS4 (transmembrane serine protease 4)
- TNF (tumor necrosis factor)
- TNFAIP3 (TNF alpha induced protein 3)
- TPMT (thiopurine S-methyltransferase)
- TRIB1 (tribbles pseudokinase 1)
- USP2 (ubiquitin specific peptidase 2)
- ZFP36 (ZFP36 zinc finger CCCH-type)
- ZMIZ2 (zinc finger MIZ-type containing 2)

Decreased expression (100):
- NOL10 (nucleolar protein 10)
- PCBP4 (poly(rC) binding protein 4)
- ZNF350 (zinc finger protein 350)
- ASPHD1 (aspartate beta-hydroxylase domain containing 1)
- HPN (hepsin)
- LY6D (lymphocyte antigen 6 family member D)
- CCDC121 (coiled-coil domain containing 121)
- GADD45G (growth arrest and DNA damage inducible gamma)
- CRYBB2P1 (crystallin beta B2 pseudogene 1)
- FLCN (folliculin)
- PLD2 (phospholipase D2)
- NME6 (NME/NM23 nucleoside diphosphate kinase 6)
- GDAP1 (ganglioside induced differentiation associated protein 1)
- PLA2G3 (phospholipase A2 group III)
- MSMB (microseminoprotein beta)
- PMCHL1 (pro-melanin concentrating hormone like 1 (pseudogene))
- ZNF204P (zinc finger protein 204, pseudogene)
- CACNA2D2 (calcium voltage-gated channel auxiliary subunit alpha2delta 2)
- APOC1 (apolipoprotein C1)
- ARL15 (ARF like GTPase 15)
- IFT140 (intraflagellar transport 140)
- FHIP2B (FHF complex subunit HOOK interacting protein 2B)
- ZNF480 (zinc finger protein 480)
- NLRX1 (NLR family member X1)
- CACNA1H (calcium voltage-gated channel subunit alpha1 H)
- CYP2R1 (cytochrome P450 family 2 subfamily R member 1)
- ANKFY1 (ankyrin repeat and FYVE domain containing 1)
- CLSPN (claspin)
- LOC202181
- ZNF134 (zinc finger protein 134)
- STAG3L1 (STAG3 cohesin complex component like 1 (pseudogene))
- XYLT2 (xylosyltransferase 2)
- NKX3-2 (NK3 homeobox 2)
- PCDHB13 (protocadherin beta 13)
- UBQLN4 (ubiquilin 4)
- KREMEN2 (kringle containing transmembrane protein 2)
- CYP2J2 (cytochrome P450 family 2 subfamily J member 2)
- HSD17B1 (hydroxysteroid 17-beta dehydrogenase 1)
- RNF121 (ring finger protein 121)
- RNF122 (ring finger protein 122)
- IPPK (inositol-pentakisphosphate 2-kinase)
- FAM111A (FAM111 trypsin like peptidase A)
- NFKBIL1 (NFKB inhibitor like 1)
- MEFV (MEFV innate immunity regulator, pyrin)
- PCDHGB5 (protocadherin gamma subfamily B, 5)
- TRAPPC13 (trafficking protein particle complex subunit 13)
- LIN7B (lin-7 cell polarity scaffold B)
- GPR143 (G protein-coupled receptor 143)
- RPL23AP32 (ribosomal protein L23a pseudogene 32)
- CENPO (centromere protein O)
- C1orf105 (chromosome 1 open reading frame 105)
- EHMT1 (euchromatic histone lysine methyltransferase 1)
- ARHGEF1 (Rho guanine nucleotide exchange factor 1)
- CCDC47 (coiled-coil domain containing 47)
- GRTP1 (growth hormone regulated TBC protein 1)
- PPP1R3C (protein phosphatase 1 regulatory subunit 3C)
- ZNF137P (zinc finger protein 137, pseudogene)
- BBS7 (Bardet-Biedl syndrome 7)
- TDRKH (tudor and KH domain containing)
- GSTA4 (glutathione S-transferase alpha 4)
- ZBTB6 (zinc finger and BTB domain containing 6)
- GINS4 (GINS complex subunit 4)
- PIP5K1C (phosphatidylinositol-4-phosphate 5-kinase type 1 gamma)
- NPY5R (neuropeptide Y receptor Y5)
- OR2F1 (olfactory receptor family 2 subfamily F member 1)
- USB1 (U6 snRNA biogenesis phosphodiesterase 1)
- MRPL44 (mitochondrial ribosomal protein L44)
- NUDT2 (nudix hydrolase 2)
- LRIG1 (leucine rich repeats and immunoglobulin like domains 1)
- SP1 (Sp1 transcription factor)
- KCNK5 (potassium two pore domain channel subfamily K member 5)
- LAMB1 (laminin subunit beta 1)
- BMP4 (bone morphogenetic protein 4)
- TNFSF13 (TNF superfamily member 13)
- AKR1B1 (aldo-keto reductase family 1 member B)
- TMC7 (transmembrane channel like 7)
- ZNF219 (zinc finger protein 219)
- CALCOCO1 (calcium binding and coiled-coil domain 1)
- FAM184A (family with sequence similarity 184 member A)
- CLBA1 (clathrin binding box of aftiphilin containing 1)
- CHST8 (carbohydrate sulfotransferase 8)
- ACTG2 (actin gamma 2, smooth muscle)
- LHX6 (LIM homeobox 6)
- SH2D4A (SH2 domain containing 4A)
- GNG7 (G protein subunit gamma 7)
- ARRB1 (arrestin beta 1)
- LYRM9 (LYR motif containing 9)
- TEP1 (telomerase associated protein 1)
- SH3GL1 (SH3 domain containing GRB2 like 1, endophilin A2)
- C3 (complement C3)
- ENTPD7 (ectonucleoside triphosphate diphosphohydrolase 7)
- NT5E (5'-nucleotidase ecto)
- MOCS3 (molybdenum cofactor synthesis 3)
- CLCF1 (cardiotrophin like cytokine factor 1)
- CORO7 (coronin 7)
- RBM41 (RNA binding motif protein 41)
- FAAH (fatty acid amide hydrolase)
- IPO8 (importin 8)
- SEMA4A (semaphorin 4A)
- RNF2 (ring finger protein 2)
